Organism: Mus musculus
Source: Enrichr library Gene Perturbations from GEO
Set type: genes differentially expressed after knockdown, knockout, mutation or overexpression of the named gene
Resource: http://www.ncbi.nlm.nih.gov/geo/

Up-regulated or higher (76):
- Tespa1 (thymocyte expressed, positive selection associated 1)
- Myl4 (myosin, light polypeptide 4)
- Klrg1 (killer cell lectin-like receptor subfamily G, member 1)
- Tnfrsf26 (tumor necrosis factor receptor superfamily, member 26)
- Usp24 (ubiquitin specific peptidase 24)
- Lef1 (lymphoid enhancer binding factor 1)
- Snora33 (small nucleolar RNA, H/ACA box 33)
- Arhgap26 (Rho GTPase activating protein 26)
- Ttc39c (tetratricopeptide repeat domain 39C)
- Stat4 (signal transducer and activator of transcription 4)
- Snora7a (small nucleolar RNA, H/ACA box 7A)
- Chil5 (chitinase-like 5)
- Daxx (Fas death domain-associated protein)
- Gvin-ps6 (GTPase, very large interferon inducible, pseudogene 6)
- Pde2a (phosphodiesterase 2A, cGMP-stimulated)
- Fhip1b (FHF complex subunit HOOK interacting protein 1B)
- Snora75 (small nucleolar RNA, H/ACA box 75)
- Il18rap (interleukin 18 receptor accessory protein)
- Entpd5 (ectonucleoside triphosphate diphosphohydrolase 5)
- Sidt1 (SID1 transmembrane family, member 1)
- Pecam1 (platelet/endothelial cell adhesion molecule 1)
- Gm10825 (predicted gene 10825)
- Kmo (kynurenine 3-monooxygenase)
- Tfrc (transferrin receptor)
- AA388235 (expressed sequence AA388235)
- Trgv1 (T cell receptor gamma, variable 1)
- Snord35b (small nucleolar RNA, C/D box 35B)
- 1700025G04Rik (RIKEN cDNA 1700025G04 gene)
- Polg2 (polymerase (DNA directed), gamma 2, accessory subunit)
- Cox6a2 (cytochrome c oxidase subunit 6A2)
- Nsg2 (neuron specific gene family member 2)
- Il18r1 (interleukin 18 receptor 1)
- Tcf7 (transcription factor 7, T cell specific)
- D130062J21Rik (RIKEN cDNA D130062J21 gene)
- Myc (Myc proto-oncogene, bHLH transcription factor)
- Ifit3b (interferon-induced protein with tetratricopeptide repeats 3B)
- Itgb3 (integrin beta 3)
- Emb (embigin)
- Gpr183 (G protein-coupled receptor 183)
- Ehd3 (EH-domain containing 3)
- Gimap9 (GTPase, IMAP family member 9)
- Gpsm2 (G-protein signalling modulator 2 (AGS3-like, C. elegans))
- Xcl1 (chemokine (C motif) ligand 1)
- Or13a27 (olfactory receptor family 13 subfamily A member 27)
- Rundc3b (RUN domain containing 3B)
- Sell (selectin, lymphocyte)
- Fryl (FRY like transcription coactivator)
- Gm12253 (predicted gene 12253)
- Bzw2 (basic leucine zipper and W2 domains 2)
- Clec9a (C-type lectin domain family 9, member a)
- Atp10d (ATPase, class V, type 10D)
- Ly6d (lymphocyte antigen 6 family member D)
- Phf11c (PHD finger protein 11C)
- Rasgrp2 (RAS, guanyl releasing protein 2)
- Art2b (ADP-ribosyltransferase 2b)
- Klk1 (kallikrein 1)
- Snora73b (small nucleolar RNA, H/ACA box 73b)
- Cmah (cytidine monophospho-N-acetylneuraminic acid hydroxylase)
- Atp1b1 (ATPase, Na+/K+ transporting, beta 1 polypeptide)
- Heg1 (heart development protein with EGF-like domains 1)
- Slamf6 (SLAM family member 6)
- Mirt1 (myocardial infarction associated transcript 1)
- Dapl1 (death associated protein-like 1)
- H60b (histocompatibility 60b)
- Adgre5 (adhesion G protein-coupled receptor E5)
- Tut4 (terminal uridylyl transferase 4)
- Mx1 (MX dynamin-like GTPase 1)
- Clec2i (C-type lectin domain family 2, member i)
- Samd3 (sterile alpha motif domain containing 3)
- Cd69 (CD69 antigen)
- Snord82 (small nucleolar RNA, C/D box 82)
- Ifi208 (interferon activated gene 208)
- S1pr1 (sphingosine-1-phosphate receptor 1)
- Pdlim1 (PDZ and LIM domain 1 (elfin))
- 5730408K05Rik (RIKEN cDNA 5730408K05 gene)
- Cd226 (CD226 antigen)

Down-regulated or lower (524):
Gab2, Anxa3, Ckb, Dusp1, H2-Aa, Dppa3, LOC100038947, Cd300ld5, Cd81, Tec, Fuca2, Mt2, Irak3, Pfkfb3, Gm5150, Basp1, Naip7, P2ry6, Prxl2b, Glrx, Kif3a, Nlrp1c-ps, Hcar2, Cd300ld, C1qb,
Nos2, Anxa5, Cd300lf, Ptgr1, Plk3, Itgam, Ccl8, Rin2, Lag3, Ctsb, Plbd1, Slc31a2, Fcgr2b, Tmem119, Slc38a12, Gde1, Rgs16, Bst1, Slc35f5, Pld4, Cln8, Ctsl, Cd38, Csf3r, Arrdc4, Sqor,
Tlr3, Tmem219, Spint1, Chil3, Vps26a, Cpd, Slc7a11, Spred1, Shtn1, Mmp14, Fgl2, Cxcl10, Dpp7, Pcyox1, Nampt, Hsd17b11, Ly96, Pon3, Fmnl2, Plk2, Pf4, Zfp991, Thap6, Ifi205, Atg4c,
Fcgr3, Cxcl9, Fzd7, Klra2, Ctsz, Rab32, Nceh1, Clec4e, Gns, Ell2, Lrp1, Ms4a6d, Spi1, Stk3, Slamf9, Mfsd1, Chst14, Ca13, Abcd3, Rai14, Atf3, Fmn1, Plaur, Hdac9, Atp6v0c,
Clec5a, Gas2l3, Tmem171, Abca1, Lyn, Rnf149, Tefm, H2-Eb1, Gusb, Ifi30, F11r, Dhrs3, Fabp5, C3ar1, Snx24, Entpd1, Ctnnd1, Sestd1, Apoe, LOC100505155, Tcf7l2, Rufy3, Itpripl2, Atp6v0b, Zfp36,
Abcc3, Plekho1, Ldhb, H2-DMb2, Grn, Sh2d1b1, Fos, Cd14, Soat1, Slc16a10, Ftl1, Osbpl1a, Nupr1, Ptgs2, App, Havcr2, Tyrobp, Gcnt2, Rab20, Gsto1, Cxcl16, Vegfa, Ly86, Blnk, Lyz2,
F13a1, Tnfaip2, Uap1l1, 6330407A03Rik, Gngt2, Egr2, C5ar1, Atp6v1b2, Unc93b1, Cpq, Il1rn, Iigp1c, Thbs1, Tmem273, Htr2b, P2rx4, Bmp2k, Plin2, Gal3st4, Mmp8, Alox5ap, Tubb6, Scpep1, Slc31a1, Clec4a3,
Apoc2, Cndp2, Myof, Speer3, Cebpa, Tfec, Slc7a8, Lat2, Mrc1, Lap3, Rbm47, Lacc1, Capg, Wfdc17, Aif1, Clec4n, Gda, Scarb2, Arl8a, Stom, Ifitm1, Fabp7, Frmd4a, Castor2, Hk3, Adgre1,
Csf2rb, Bhlhe41, Idh1, Adap2, Tent5c, Septin10, Fcgr4, Pdpn, Ctsa, Serpine2, Rnh1, Psap, Ms4a4a, Il18bp, Adam9, Tgm2, Tgfbr1, H2-Ab1, Stab1, Tpd52, Zeb2os, Mefv, Tcn2, Cd200r4, Gpnmb,
Tmem86a, Stx7, Lrmda, Arg1, Apoc1, Rrbp1, C1qc, Mmp12, Nlrp3, Msr1, Lgals3, Pak1, Plcg2, Mpeg1, Ctsd, Nrp2, Pltp, Nfxl1, Naip5, Cpeb2, Ccl6, Tnip3, Adam8, H2-DMa, Plau,
Trib1, Trem1, Aoah, Ccl7, Cfh, Ch25h, Mafb, Rap2a, Il18, Jun, Creg1, Clcn7, Tmbim1, Plxnb2, Tlr4, Olfml3, C3, Slpi, Lmo2, Cyp4v3, Cyfip1, Nuak2, Speer1m, Sparc, Il1b,
Selenop, Slc29a3, Pla2g4a, Ncf2, Atp1a3, Armcx3, Mtus1, Mir692-1, Akr1e1, Frmd4b, Ifi44, Igsf6, Mertk, Bcl2l1, Aga, Cd244a, Lst1, Ccl4, Snx9, Hpse, AI607873, Cd2ap, Tns3, Tlr2, Timp2,
Hck, Sgk1, P2ry13, Gem, Skap2, Ier3, Lair1, Bmpr2, Gpr84, Bnip3, Iigp1b, Etv5, Hmox1, Ms4a7, Slfn4, Ang, Phf11d, Asph, Slc7a7, Gcnt1, Ctns, Dock7, Cd40, Cd93, Csf1r,
Extl3, Ptafr, BC028528, Cst3, Ift22, Pla2g7, Tgfb3, Cmklr1, Hexb, Cd63, Ptgs1, Fcgr1, Dst, Atp8a1, Sgpl1, Il4ra, Xdh, Ppp1r3b, Slamf8, Tbc1d19, Cd33, Pnp2, Marcks, Pilra, Ccdc90b,
Il1a, Ccl9, B3galnt1, Asah1, Milr1, Pparg, Fgd4, Clec4d, Slc15a3, Ccl3, C9orf72, Ifngr2, Lgmn, Pid1, BC023105, Ifitm2, Bcl6, Gca, Cep170, Anxa4, Wdfy3, Ddb2, Lpcat2, Ms4a6c, Abcd2,
Fnip2, Ctsc, Dock4, Rab31, C1qa, Fblim1, Tpp1, Themis2, Mt1, Rcan1, Klrh1, Ifi211, Vcam1, Rasgrp3, Cd300a, Dram2, B4galnt4, Sash1, Rasgef1b, Acer3, Acod1, Osm, Clec12a, P2ry12, Hpgds,
Itgav, Dynlt2b, Galc, Gnaq, Cd24a, Scamp1, Dnajb14, Cd83, Cdh17, Fnbp1l, Fn1, AF251705, Pira2, Rnf130, Tjp1, Pygl, Ralb, Gm4841, Cd74, Mcub, Fabp4, Ets2, Scimp, Cdkn1a, Lilra6,
Slc38a6, Tmbim4, Cd180, Arrdc3, Apobec1, Gatm, Lamp1, Evi5, Acsl1, Atp6v1a, Epb41l2, Neb, Cxcl2, Ppt1, Itgb5, Saa3, Pnp, Blvrb, Coxfa4l3, Tnfaip6, Lipa, Hhex, Anpep, C4a, Zeb2,
Cers6, Plxdc2, Rgl1, Ccl2, Tlr1, Fcrl2, Gstm1, Gpr141, Tgfbi, Tnfsf13, Vwa5a, Clec4a2, Cpne2, Naaa, Il2ra, Itih5, Mgst1, Ccdc88a, Abhd12, Ccl12, Tifa, Nfe2l2, Tnf, Cfb, Cttnbp2nl,
Smim3, Tmem106a, Cd302, Tnfrsf1a, Tlr6, Il10, Prcp, Cmtm3, Dpep2, Fcer1g, Tnfrsf21, Pirb, Erlin2, Cstb, Inhba, Stard9, P4ha1, Setbp1, Rab7b, Cd68, Sirpa, Slc11a1, Gdpd1, Cd72, Cd36,
Gpr137b, F10, Axl, Naip2, Hgf, Dab2, Snap23, Ninj1, Tbxas1, Pros1, Atp6v0a1, Cyp4f18, Clec4a1, Spp1, Pde7b, Clec7a, Ecm1, Eps8, Arhgap24, Msrb1, Nr1h3, Rhob

Gene list: Il10 KO mouse GSE25846 sample 3062
Study: GSE25846
